# HIPK1 knockdown 96h HCC515

Organism: Homo sapiens
Source: Enrichr library L1000 Kinase and GPCR Perturbations
Set type: genes differentially expressed after knockdown, knockout, mutation or overexpression of the named gene
Resource: https://clue.io/

Up-regulated or higher (300):
AAK1, ABCA2, ABCB11, ABL2, ACTR8, ADAM8, ADAT1, AKAP17A, AMHR2, ANKRD6, ANO3, AP2B1, ARHGEF10L, ASIP, ATXN8OS, B9D1, BAIAP2L2, BAX, BBS1, BDKRB2, BIN3-IT1, BIRC3, BMAL2, BMP10, BMP15,
C14ORF56, CALCA, CASC3, CBL, CCDC93, CCNF, CD8B, CDK5R2, CELSR1, CEP72, CHRM3, CHST15, CHST5, CLCN5, CLDN16, CLP1, COPS7A, COX7C, CPT1A, CRHR1, CRYAB, CRYZL1, CTAGE1, CTDSPL, CTNS,
CYP19A1, CYP2B7P, DDX60, DHRS12, DIDO1, DLEU2, DNAI4, DNAI7, DPY19L4, DSCR4, E2F2, EI24, EIF5B, ELK4, EMSY, ENTPD3, EPB41L4A, EPB41L5, EPM2A, ESRP2, EVC, EXOSC2, FAM114A2, FAN1, FANCA,
FBXL12, FBXO38, FBXW10B, FDPS, FECH, FEN1, FGF21, FKSG49, FOXN1, FTL, G6PC1, GCAT, GFRA2, GGCX, GK2, GNG13, GPR21, GPR88, GRIN2B, GRK1, GRM3, H3C6, HNRNPA3P1, HS2ST1, IFNA21,
IFT38, IFT56, ILF2, ITSN1, KATNIP, KCND1, KCNE2, KCNJ10, KDM3B, KIR2DL2, KLHL35, KRT38, KRT85, KSR1, LAIR1, LAP3, LARP7, LHX2, LINC00474, LINC01558, LOC339290, LOC441601, LOC729164, LOC79015, LRPPRC,
LSG1, LSR, MALT1, MATN3, MATR3, MCMBP, MCPH1, MDK, MECOM, MICB, MKRN2, MMP3, MPP2, MRGBP, MTREX, MUS81, NAT1, NCOA3, NEK11, NEK3, NEMP1, NEUROG1, NFKBIE, NHERF1, NME5,
NOP2, NOX3, NSUN3, NTSR1, OR2B6, OR3A1, ORC3, OTUD7B, OVOL2, PARP3, PARPBP, PARVA, PAX4, PCDHA2, PCNX4, PCSK6, PCTP, PDIA2, PDPR, PHACTR4, PI15, PIGN, PLAUR, PNLIPRP1, PNOC,
PODNL1, POLG, POLR1B, POLR1HASP, POP1, PPIP5K1, PPP1R12B, PPP2R2D, PRF1, PRKCH, PSMA4, PSMD6, PTK6, PUS3, PYCR3, QRICH1, RAD9A, RBM22, RC3H2, REG1CP, RELA, RESF1, REST, RGS14, RHOQ,
RIC8B, RIMS1, RIOK2, RNASEH2A, RNF14, RPA1, RPL3, RPS4X, RRP12, RUSC2, RWDD2A, S1PR2, SAT1, SCARB1, SCARB2, SCYL3, SESN1, SH2B1, SH2D3C, SHCBP1L, SHMT1, SKP2, SLC17A7, SLC1A5, SLC25A17,
SLC25A32, SLC2A9, SLC5A3, SLC66A3, SLC67A1-AS, SLCO1A2, SLIT3, SMAD4, SNAI2, SNRPA, SNTG2, SNX13, SPAM1, SPTBN5, SRGAP2, SRSF10, ST13, ST14, STARD8, STIL, STMN3, STX6, SUGP1, TACC1, TACC2,
TAF6, TAS2R4, TAS2R7, TAT, TBC1D30, TBCC, TBX2, TBX21, TCFL5, TDP1, TEAD3, TERF2, TEX13A, TFCP2L1, TH, THPO, TJP3, TM4SF5, TMCO6, TMEM238L, TNFRSF14, TOPORS, TRIP13, TRMT1L, TRMT61B,
TTLL5, TUBGCP2, UBFD1, ULBP1, UNC5C, UPF3A, URB1, USP33, WDR5B, WDR73, XPA, YAF2, ZC3H11A, ZCCHC14, ZFYVE16, ZKSCAN5, ZNF140, ZNF33B, ZNF343, ZNF507, ZNF550, ZNF79, ZSCAN16, ZSCAN32, ZSCAN9

Down-regulated or lower (300):
CDHR2, EEF2, AURKC, CYLC1, KRT23, MEST, PCDHA5, DYNC1LI2, MMP25, CCDC9, CNPY4, MEX3D, ACIN1, MSL3, RPL7A, STN1, RCC1L, KRT9, BCL2L10, GAL3ST4, DAPK2, RAX, PTPRE, TPR, ZBTB7C,
MYCNOS, ARFIP1, FNDC4, DLG3, MRPL28, MAP3K5, CD58, PHKG1, ASCL3, LMX1B, TRIP6, NECTIN3, MINK1, RPS3A, KLK15, NPL, MYOZ3, NDUFS6, SLC5A7, FLJ11292, SNRNP200, SLC28A2, CYP2W1, KCNQ4, SHH,
FARS2, C13ORF41, LDHAL6B, WNT8B, CFAP410, KCNC3, GLG1, EEF1A2, CBR3, OR10C1, LYPLA2P1, GIP, KCNIP2, KRT81, RRAS2, RASSF8, COL13A1, NME8, MAGEB4, ATP6V1F, NUP160, OR7E24, MOS, SACM1L, DEF6,
NECTIN1, UCP3, GNAI3, LILRA4, IL37, NEUROD4, LILRP2, TPSD1, MAP3K13, FAM182B, CALM2, AAMP, CNGB3, SCG2, ADAM20, RIN1, OSM, LIMK1, PPP2R5A, CCDC82, ADRA1D, CDH3, PRRG2, MLX, NPAS1,
DHX34, PSG4, GPR173, HEATR6, EXTL1, TRPC4, DNAJC22, GPR31, KCNN2, FOXL1, RECQL5, PRDM13, PHF3, NDUFB2, KRT3, ACE2, IGHA1, NUSAP1, LOC145678, KIFAP3, HIF1AN, CDK13, NTN3, SEMA4F, STUB1,
SEC14L2, TRBC2, TADA3, RAB3IL1, SSTR5, TOR1B, TENT4A, ADCY8, RORC, VCX2, LDAF1, CEACAM21, ZBTB22, FUT5, SCEL, NEU2, VGF, LAIR2, KCNAB3, TBKBP1, PUS7L, C1QB, MACF1, TBX10, POU6F1,
LTC4S, FAM120C, PCDHB6, ZBTB7B, RASGRF1, CCR4, SLC16A7, F2RL3, OR7C1, TCP10L3, NT5E, CACFD1, NAA10, MEP1A, DENND2A, CLCN1, CACNA1B, HGF, UNC119, HSD3B1, PIK3C3, CHIA, SCAPER, RAB3GAP2, BLCAP,
SUPT6H, KRT8, EEF1AKMT2, BMP3, LOC100131298, NPY6RP, DCAKD, LBX1, KIAA0408, TBC1D29P, HOXD12, GLMN, SLC38A1, KCNQ1DN, DISC1, ALPI, UBE2J1, APPL2, MYH6, PPP2R5B, SIRPB1, DGKE, BLVRA, GJD2, FN3KRP,
SCAND2P, SHANK1, VRTN, UFC1, FKBP9, TAF7L, ASMT, HTR7P1, REEP2, LOC646934, ITSN2, PSG1, SLC35F6, PFKFB2, PPIE, PCLO, VSX1, HTR5A, HAND2, MTUS2, TBC1D22B, AMPD1, ADM2, AZGP1, TMEM267,
WASL, GDF15, ART1, ATP2B3, VGLL4, SCTR, SPTLC3, TSR3, GLP1R, RIT1, THSD7A, SEPTIN4, BFSP1, STAP1, FOXM1, IRGC, DUX4L8, EMC6, LINC01565, EDA2R, ATP5IF1, ZFP36L2, RAB3D, SEMA4G, MTMR8,
PCDHB11, ZKSCAN4, IGHG1, PDLIM4, CHML, DAB1, KPLCE, SNAPC2, SMAD6, ABCA7, SMPDL3B, ZNF236, DKKL1, ZPR1P1, MYL10, SNX5, ZMYM6, TTC38, CALML3, GADD45G, MZT2A, SOCS3, PNPLA2, IDH1, CLIC1,
IMPG2, PDX1, TRIL, FGF17, RAPGEF2, POU2F2, SQSTM1, SENP5, ZIC4, TMEM151B, CCT5, RPL26, SEMA7A, MYL7, ABCC3, LFNG, CEP85, SLC26A1, PACRG, CROCCP3, TSPAN12, HTR2A, SLC25A42, RPS13, BMP8A
